# BE-36-FY37_1uM

Organism: Homo sapiens
Source: Harmonizome dataset NIBR DRUG-seq U2OS MoA Box Gene Expression Profiles
Set type: drug perturbation
Association: gene-drug perturbation associations by differential expression of gene following drug perturbation
Measurement: gene expression by RNA-seq

Dose=1uM, N(6)-acetimidoyl-L-lysine, Inducible Nitric Oxide Synthase (NOS-2) Inhibitors targeting NOS2 (Novartis, 2733506)

Increased expression (3):
PPDPF, CDC20, RHOG

Decreased expression (19):
COA3, RPS17, EIF3L, ATP6V1A, JPT1, RPS12, ATP6AP1, ERLEC1, KIAA1191, ABT1, SARS2, PPP1R21, PDLIM3, UBE2Z, MAP3K13, RB1CC1, RPL11, AP1S2, NAA15

Link: https://pubchem.ncbi.nlm.nih.gov/compound/2733506
